# Ampiroxicam

Organism: Homo sapiens
Source: Enrichr library LINCS L1000 Chem Pert Consensus Sigs
Set type: genes differentially expressed after treatment with a drug or compound
Resource: https://maayanlab.cloud/sigcom-lincs/#/Download

Up-regulated or higher (237):
ABCA8, ABCB6, ACP5, ADAMTS1, AGPAT1, AGRN, AGTR1, AMIGO2, ANKRD10, APLP1, ARHGEF9, ASNS, ATP2B2, AVIL, BASP1, BEX1, BRD4, BTG1, C1S, C2CD5, C3, CA11, CA12, CALR, CAMK2N1,
CAP2, CASP7, CCL8, CFB, CGA, CHEK2, CHGA, CHGB, CHL1, CHN2, CHST2, CITED2, CLIC4, CNN3, COA3, COL4A5, CPB1, CPM, CRABP2, CRKL, CRYM, CSAD, CSNK1A1, CTH, CTSC,
CXCL10, CXCL12, DEPTOR, DNAJC12, DUSP2, DUSP5, EIF1AX, EIF2S3, ENPP2, ERI2, ESR1, ETNK1, F3, FGF13, FOSB, GJA1, GOLT1B, GPNMB, GPR37, GRAMD4, GRB14, GRIA2, GSE1, GTF2H5, GUCY1B1,
HDAC9, HERC6, HLA-DQA1, HPRT1, HSPA2, HTR3A, IDO1, IFI44, IFI44L, IFI6, IFIT1, IFIT2, IFITM1, IFRD2, IGFBP2, IL6, INA, INSM1, IRX5, ISG15, KCND3, KDELR1, KDM6A, KIF1A, KLK6,
KRAS, KRT23, LAMP3, LGALS3BP, LHFPL6, LPCAT1, LSM2, LSM5, MAP3K8, MAZ, MCF2L, MCOLN1, MDM2, MGLL, MINDY1, MMP9, MRPL40, MRPS16, MSMB, MUC16, MUC5B, NAPA, NCAM1, NEFH, NEFM,
NEUROD1, NFAT5, NID2, NLGN4X, NPIPB3, NR1H2, NRIP3, NRXN3, NVL, OAS1, OAS3, OASL, OLFM1, OSBPL10, PCSK1, PDGFD, PEG10, PEG3, PIM1, PIN1, PLAGL1, PLAU, PLEK, PLEKHA5, PLGRKT,
PRPS2, PTGDS, PYCARD, QPCT, RAB5B, RAPGEF5, RARRES1, RCAN2, RELN, RGS2, RNASE1, RNF167, RPRD2, RSAD2, RSRC1, RTP4, RUFY3, SCG2, SCG5, SDHAF3, SELENOW, SEMA3B, SERPINF1, SERPING1, SERPINI1,
SGMS1, SLAMF7, SLC30A1, SLC38A6, SLC39A8, SLC44A4, SLC5A6, SLC7A5, SLC7A8, SMTN, SNAP25, SPRED2, SPRY2, SRC, SSBP3, SST, ST6GALNAC5, STEAP1, STK26, STMN2, TAC1, TBX3, TCL1B, TCTA, TFPI2,
THBS1, THOC7, THY1, TLN1, TMEM126B, TMEM14B, TMEM158, TMEM70, TNC, TNFAIP3, TNNT1, TOX3, TPBG, TRIB2, TSPAN12, TSPAN4, TUBB2A, TUBB6, TXN, TXNDC9, UBQLN2, UGCG, UGP2, UNC13B, UPP1,
VEGFA, VWA1, WASL, WDTC1, WFDC2, WIF1, WT1, XAF1, YWHAH, ZFAND1, ZIC1, ZNF331

Down-regulated or lower (248):
ABAT ABCC1 ABCG1 ACAA1 ACKR3 ACOT9 ACSL1 ADD3 ADGRG6 AHSG AKR1C3 ALB ALDH3B2 ALDH4A1 ALDOB ALOX5 ANO1 ANXA10 ANXA3 ANXA4 ANXA5 APOA1 APOA2 APOB APOC3
ARMCX6 ASCL1 ASL ATP6V0E2 ATP9A BAALC BAD BGN BMP2 BMP7 C4BPB CCNG1 CCR7 CD302 CD52 CD55 CD9 CD99 CDA CDC25B CDH1 CDK2AP1 CDKN1B CFI CHEK1
CHI3L1 CHPT1 CHST15 CIB1 CLEC2B CLIC3 CLTB CNDP2 COG5 COTL1 CRAT CRYBG1 CSGALNACT1 CSRP2 CTSE CX3CR1 DAPK1 DDX21 DHRS2 DNAJA3 DNAJB9 DPYSL2 DSG3 DUOX2 DYNLT1
EDN3 EIF1AY ENTPD1 ERG F2R F2RL1 FABP4 FABP6 FABP7 FBP1 FDX1 FERMT2 FEZ1 FUCA1 FZD6 GALNT3 GNAS GPRC5B GRK5 GSTM3 GSTP1 HAT1 HBB HDGFL3 HEBP2
HEY1 HEY2 HHEX HLA-DRA HMG20B HOPX HPGD HSD17B11 HSD17B2 HSP90B1 HSPA1A ID1 ID3 IDE IKZF1 IL16 IL33R IL6ST INPP4B IQGAP2 ITGA6 IVNS1ABP KCNJ16 KCNQ1 KDM3A
KDM5D KLK10 LAPTM4B LEF1 LEPROTL1 LPIN1 LRP4 LRRC17 LTA4H LYZ MAGEA1 MAGEA12 MAGEA3 MAGEA4 MAGEA6 MECOM MET MFAP2 MGP MGST2 MPPED2 MSLN NEBL NEDD9 NGRN
NME7 NOSIP NQO1 NT5DC2 NTRK2 NXN OLFM4 ORM1 PAICS PAN2 PDE4B PDGFRA PDZK1 PERP PFKFB3 PFKP PHF10 PHYH PI3 PLBD1 PLCB1 PLEKHJ1 PLEKHM1 PLPBP PMP22
POLR2B POR POSTN PPP3CA PRKD3 PRSS3 PTGER4 PTTG1IP PXDN RAB22A RAB29 RBKS RBM34 RHOC RIPK4 RNASET2 RNF128 RPIA S100A12 S100A8 S100A9 SCGB1D2 SCGB2A2 SEL1L SELPLG
SEMA4D SEPHS1 SERPINA1 SERPINB5 SH3TC1 SIM2 SLC1A1 SLC2A10 SLC39A14 SLC7A7 SLPI SORD SORL1 SOX11 SPARC SPINT2 SRGN SRP72 SRPRA SYNM TACC1 TACSTD2 TCF7L2 TFF2 TFPI
TM4SF1 TM4SF4 TMEM204 TMEM45A TMEM50B TMEM97 TNFRSF10B TNFSF10 TNIK TNIP1 TNS3 TPD52L1 TPK1 TSPAN8 TYRP1 UGT2B28 VCAN VNN1 VPS35 WWTR1 XPNPEP1 YME1L1 YTHDF1
